Gene list: GPRC6A knockdown 96h HEPG2
Species: Homo sapiens
Database: Enrichr library L1000 Kinase and GPCR Perturbations
Set type: genes differentially expressed after knockdown, knockout, mutation or overexpression of the named gene
Resource: https://clue.io/

Up-regulated or higher (300):
AARS1, ABCA5, ABCC6, ABCD4, ABHD6, ACSBG1, ACSL6, ADCYAP1R1, ADH5, ADSL, AHSA1, ALPI, AMELY, ANO10, ANP32A, AP3B1, APBA1, ARF6, ARHGAP26, ARHGAP5, ARHGEF10, ARHGEF6, ARL1, ARL4D, ARL5A,
ASCL3, ASF1B, ASPSCR1, ATRX, AVPR2, AZIN1, BANF1, BBS9, BCKDHB, BFSP1, BRPF1, C11orf16, C2orf68, C6orf120, C8B, CA7, CASK, CCDC69, CDC123, CDC25C, CDHR1, CDK20, CDK2AP2, CDKL2, CEBPA,
CEBPG, CENPQ, CEP152, CFAP410, CFAP70, CHAT, CHRM3, CHRND, CKS2, CNOT4, CORT, CPEB3, CSF2, CST2, CTIF, CYB5B, DAG1, DCAKD, DDX4, DDX41, DDX52, DNM1, DUSP22, DYNC2I1, DYNC2LI1,
EDRF1, EIF4E, ELAC1, F2, FAAH, FAM174B, FAM86C1P, FARS2, FCAR, FGF21, FHL5, FIRRM, FNTB, FTSJ3, GADD45G, GALK2, GALR2, GAP43, GC, GMPR2, GNA11, GORASP2, GOSR1, GPALPP1, GPATCH4,
GPLD1, GRIK1, GRM2, GRM7, GTPBP1, HDAC6, HEXIM1, HLA-F-AS1, HMGB3, HOXB9, HOXC11, HUWE1, IFIT2, IFT88, IKBKE, IMPG1, ING3, INHBE, IPCEF1, KAT5, KAT6B, KCNIP1, KCNMB4, KDM5A, KIAA0586,
KIAA0753, KLHL28, KNG1, KRR1, LARS1, LETM1, LIN7A, LOC100130741, LOC220594, LOC80054, LRRC23, LRRC59, LRRC61, LUC7L2, LYRM9, MAP2K4, MAPK4, MCF2L-AS1, METTL2B, MKRN2, MKRN3, MLXIPL, MRE11, MRPL12, MTHFD2,
MTM1, MXD3, MYCBP, MYL5, NADSYN1, NAT9, NEK11, NIPBL, NIPSNAP1, NPHS1, NPY2R, NUDT7, NXF2, ONECUT1, OPRL1, OR7A10, OSM, P2RX2, PACRG, PAX1, PAX7, PBX2, PCCA, PDE11A, PDSS2,
PFKL, PFKM, PID1, PKNOX1, PLEK, PNLIPRP2, POLH, POU3F1, PPARA, PPP1R12A, PPP1R3A, PPP6R2, PRDM14, PRIM2, PRPF4, PRR14L, PRUNE1, PTPN2, RAB4A, RACK1, RAD51C, RAD52, RANGAP1, RASSF4, RBFA,
RBM48, RBMX2, RETREG3, RFC2, RFXAP, RNF111, RNLS, RPGRIP1L, RPL10A, RPL13, RPL23A, RPL23AP32, RPS12, RPS28, RPS3A, RUVBL1, RXRA, SATB1, SCARB1, SETMAR, SFI1, SH2B2, SIAH1, SLC17A2, SLC17A4,
SLC1A2, SLC22A3, SLC25A17, SLC25A6, SLC5A5, SLC6A1, SLCO1C1, SMARCA2, SMIM8, SMOX, SNAPC5, SOCS6, SORBS2, SPATA2, SPATA6, SPN, SREK1, SRSF10, SSH3, ST13, STIP1, STRADA, SUPT4H1, TBL1X, TCERG1,
TCF25, TCFL5, TCTN3, TF, THAP9, TIMELESS, TIMM17B, TLR8, TMEM177, TMEM184C, TNFRSF8, TOB2, TP53, TRAPPC10, TRAPPC6A, TRAV8-3, TRIM66, TRPC4AP, TTC19, TTC38, TUBA4B, TUBD1, TUBGCP4, UBC, UCHL5,
UCP3, ULBP1, UNG, UPK3A, USP27X, VGLL3, WDHD1, WDR7, WDR73, XPNPEP3, ZBBX, ZBTB22, ZC3H4, ZDHHC18, ZFP2, ZFPL1, ZIC4, ZNF133, ZNF143, ZNF160, ZNF214, ZNF512B, ZNF7, ZNF771, ZNF839

Down-regulated or lower (300):
A2M A4GALT ABI3BP ADAM18 ADAM5 ADAM8 ADGRL1 ADRA1A AFF4 AKAP6 AKT2 ALDOB ANKRD2 ANP32A-IT1 AP3M2 APOBEC2 ARHGEF10L ARID4B ASAP3 ATF7IP ATXN8OS AVP BCL2L11 BPESC1 C13ORF41
CABP2 CACNA1C CASP10 CCDC82 CCN2 CD79A CD8A CDC27 CEACAM21 CEMP1 CHRNB3 COPS5 CREM CRHR2 CRYBA4 CRYBB3 CRYGA CT62 CXCR3 CYP20A1 CYP2C19 DAZAP2 DCUN1D2 DHRS12 DIAPH2-AS1
DKK3 DNAJC8 DRD4 DRP2 DSTYK DTX3 DTX4 DYRK1B EFEMP2 ELL FAM182B FAT1 FBL FGF6 FGFR2 FILIP1L FLJ11292 FN1 FOXF1 FOXL1 FOXN3-AS2 FRMD1 GATA1 GCK GDF15
GHSR GJB4 GLRA1 GNAI3 GNAT2 GNG10 GNL3L GOLIM4 GPR107 GPR135 GPR3 GPR32 GPR4 GRIP1 GRM8 GSG1 GUCY2F GYPE H1-3 H2BC3 H4C1 HAUS7 HDAC5 HILPDA HOXA4
HRK HSD17B3 HTR1D HTR6 HYOU1 IDUA IFNA17 IFNA21 IFNA5 IHH IL33R INKA2 INSRR ITFG1 JAK3 JPH3 JPT2 KAT6A KIAA0040 KIF1C KIF20B KIFBP KLK15 KLK2 KPNA1
KRTAP2-4 KSR1 LAMP2 LATS1 LDOC1 LHB LINC00260 LOC100130331 LOC100131532 LOC282997 LOC284244 LOC389906 LOC400084 LRP1 MAFK MAGEA11 MAN1A2 MAP1B MAP3K11 MARK2 MARK3 MCFD2 MECP2 MED20 MED9
MET MFSD12 MGC4859 MIIP MISP MLLT1 MRM1 MROH9 MRPL13 MRPL40 MRPS18A MTMR1 MTMR12 MTR MYO1F MYO5A MYO9B NAGLU NCKIPSD NCLN NCR1 NENF NOL8 NOL9 NOS3
NPPA OPRK1 OR10C1 OR1E1 OR3A2 OR7E87P OSBPL10 PCDHGB5 PCSK6 PDGFB PHF20 PHOX2A PHTF2 PLAUR PLEKHH3 PLEKHM2 PLIN2 PMCHL1 POLR2J2 PPP1R11 PPP1R15A PPP1R37 PPY2P PREX2 PRKAG2
PRKCA PRSS50 PSEN2 PSG2 PSMD1 PTPN1 PTPRJ PXN RASA3 RASAL2 RBM12B-AS1 RBPJL RENBP RERE RIPK2 RND3 RPL9 RRBP1 RS1 SCN11A SCNN1G SGF29 SH2D3A SH3BGRL3 SHCBP1L
SIGLEC8 SKIL SLC25A42 SLC26A10P SLC2A1 SLC35A1 SLC38A7 SLC66A1 SLC6A5 SMAD3 SMAD9 SMAGP SNRNP35 SOX1 SPHK1 SRRT SSX7 ST3GAL2 STAB2 STAG1 STK38 STRA6 STX2 SUPT3H SYDE1
TAAR3P TACSTD2 TAF4B TAPT1 TAS2R8 TAS2R9 TBC1D29P TBX4 TCF3 TCHH TCP11L1 TERF1 TEX41 TMEM248 TNFSF18 TP63 TRAF2 TRIB1 TRMT2B TRPC7 TRPM1 TSBP1 TSSC4 TTTY2 TUBA1A
TXLNG UBR4 UFD1 USP25 VCPIP1 VILL VPS16 WDR77 YWHAH-AS1 ZBED2 ZKSCAN4 ZNF157 ZNF174 ZNF180 ZNF202 ZNF254 ZNF322P1 ZNF343 ZNF385D ZNF41 ZNF668 ZNF695 ZNF783 ZNF79 ZNF821
